Organism: Homo sapiens
Source: Harmonizome dataset CM4AI KOLF21J CRISPRi Gene Perturbation Atlas
Set type: gene perturbation
Association: gene-gene perturbation associations by differential expression of gene A following perturbation of gene B
Measurement: gene expression by RNA-seq

Increased expression (220):
GPR52, OTOF, MS4A15, MYH6, MFAP4, SPATA9, OR51I2, SCNN1G, FBXO40, ADAM20, OSTN, RUMY3, TEX36, FGF23, HORMAD1, ANXA10, PECAM1, SPMAP2L, RTL5, SPMAP1, C22orf31, UBE2U, DRC1, SOX14, SLC39A4,
OSGIN1, NUDT18, QRFPR, SHE, TM4SF1, HGD, S100A9, PKP1, TXNDC8, OR4F17, CARD18, PARP3, CDKN2B, OR2J2, PAX3, SLC23A3, GPR25, C11orf87, OTUD6A, NUGGC, STRA8, POSTN, C5orf46, LRRC10B, OLFM4,
NFAM1, LCN12, XCL1, CX3CR1, FAM90A1, UMOD, NXPE1, DNAI7, DEPP1, GUCY1A1, ST6GALNAC1, TRAPPC3L, OTOR, SLC2A2, C1QTNF9B, MYEOV, DUSP29, GARIN1A, OR1R1, CIMIP1, SPATA31H1, WASL-DT, OOSP4A, CTXND1, MINDY4B,
KLF18, H2BW1, FOXC2, TSPAN8, MSX1, CKM, CALCA, PCDHB13, CTBS, TBX22, SLC22A14, SLCO1B3, LAPTM5, OR2AT4, CACNA1S, HTR3E, SDR16C5, HNF1B, ASIC4, CDKN2A, CCR3, SPDYC, MYH13, TLR4, VCX2,
PNOC, PGR, GCGR, CNTF, CLIC5, TMEM132D, ITGBL1, FBXO39, EFCAB3, ERMN, ERICH4, SLFN12L, GBX2, ADIRF, PLGLB1, MT1A, SEL1L2, TNR, CDHR5, OTOP3, ZC3H12D, SLC38A3, FSHR, KCNK3, IL1B,
LMOD2, AGXT2, DRD4, ENTPD3, CLEC4D, NPHS2, HKDC1, SULT2A1, LMX1B, CHAD, ANGPTL5, PRDM12, B3GNT3, SP5, ETV2, NCR2, CFI, GPD1, IGFN1, GALNTL5, PRDM13, PRAP1, SSX1, SPDEF, PADI6,
SMPD3, ALLC, KRT76, BRICD5, RSPH9, ITPRID1, ARL2, FDFT1, LRRC8E, BSG, TBC1D16, CLCN7, PSPC1, IL11, LOXL3, STK17A, DMWD, PANK2, NPNT, SERINC2, GJC2, PGM2, FSD1L, TPGS2, KLHL8,
PINX1, VDR, GNG7, PFN4, SIK3, INO80E, SPEGNB, GEM, CXorf58, TAF1D, ADIPOR2, ZNF574, ETFDH, PTGR2, IQCE, AKIP1, ZNF710, CRELD1, CTSC, SRM, MAP3K20, RASAL1, RANBP6, CASP7, TAGLN3,
RPRD1A, NAPG, MACROD2, FGF8, RBM6, GSDMB, COX17, SYTL2, MSRB1, FAM174B, THAP10, GADD45G, TECTA, ZNF571, SUN2, AURKC, SRD5A1, NOS1, ZDHHC13, GPALPP1

Decreased expression (114):
- DPF3 (double PHD fingers 3)
- NCCRP1 (NCCRP1, F-box associated domain containing)
- CCDC78 (coiled-coil domain containing 78)
- ADRA2B (adrenoceptor alpha 2B)
- FOXJ1 (forkhead box J1)
- ADAM29 (ADAM metallopeptidase domain 29)
- CSP2 (CS pseudogene 2)
- SYTL4 (synaptotagmin like 4)
- ERAS (ES cell expressed Ras)
- FGF14 (fibroblast growth factor 14)
- C10orf67 (chromosome 10 open reading frame 67)
- TMEM229B (transmembrane protein 229B)
- TM6SF1 (transmembrane 6 superfamily member 1)
- DAND5 (DAN domain BMP antagonist family member 5)
- SIM2 (SIM bHLH transcription factor 2)
- WNT3A (Wnt family member 3A)
- CEP295NL (CEP295 N-terminal like)
- RGPD1 (RANBP2 like and GRIP domain containing 1)
- AKR7L (aldo-keto reductase family 7 like (gene/pseudogene))
- PROM2 (prominin 2)
- EBI3 (Epstein-Barr virus induced 3)
- PITX2 (paired like homeodomain 2)
- C16orf54 (chromosome 16 open reading frame 54)
- NOD2 (nucleotide binding oligomerization domain containing 2)
- DYDC1 (DPY30 domain containing 1)
- BAHCC1 (BAH domain and coiled-coil containing 1)
- TUBA4B (tubulin alpha 4b)
- SAMD15 (sterile alpha motif domain containing 15)
- H4C1 (H4 clustered histone 1)
- DPRX (divergent-paired related homeobox)
- AQP3 (aquaporin 3 (Gill blood group))
- CBX8 (chromobox 8)
- NOTCH4 (notch receptor 4)
- TEX46 (testis expressed 46)
- SMCO2 (single-pass membrane protein with coiled-coil domains 2)
- ZNF284 (zinc finger protein 284)
- H3C6 (H3 clustered histone 6)
- SYMPK (symplekin scaffold protein)
- SLC25A40 (solute carrier family 25 member 40)
- RNF123 (ring finger protein 123)
- FBXO42 (F-box protein 42)
- DCAF10 (DDB1 and CUL4 associated factor 10)
- NACA (nascent polypeptide associated complex subunit alpha)
- AGTPBP1 (ATP/GTP binding carboxypeptidase 1)
- SRR (serine racemase)
- SH3BGRL3 (SH3 domain binding glutamate rich protein like 3)
- GHRHR (growth hormone releasing hormone receptor)
- PNMA6A (PNMA family member 6A)
- EGFL8 (EGF like domain multiple 8)
- GPRASP1 (G protein-coupled receptor associated sorting protein 1)
- ABI3BP (ABI family member 3 binding protein)
- MIXL1 (Mix paired-like homeobox)
- RASSF9 (Ras association domain family member 9)
- EFEMP2 (EGF-like fibulin extracellular matrix protein 2)
- GCHFR (GTP cyclohydrolase I feedback regulator)
- GPR82 (G protein-coupled receptor 82)
- PPP6R1 (protein phosphatase 6 regulatory subunit 1)
- NALF1 (NALCN channel auxiliary factor 1)
- DPH6 (diphthamine biosynthesis 6)
- C2 (complement C2)
- SYPL2 (synaptophysin like 2)
- TRPM6 (transient receptor potential cation channel subfamily M member 6)
- SMO (smoothened, frizzled class receptor)
- NAA80 (N-alpha-acetyltransferase 80, NatH catalytic subunit)
- EFNA1 (ephrin A1)
- SHISA7 (shisa family member 7)
- EIF5B (eukaryotic translation initiation factor 5B)
- SCAMP3 (secretory carrier membrane protein 3)
- PARD6G (par-6 family cell polarity regulator gamma)
- B3GNT5 (UDP-GlcNAc:betaGal beta-1,3-N-acetylglucosaminyltransferase 5)
- LCN2 (lipocalin 2)
- CFAP68 (cilia and flagella associated protein 68)
- TXNRD1 (thioredoxin reductase 1)
- H2AC7 (H2A clustered histone 7)
- ANP32B (acidic nuclear phosphoprotein 32 family member B)
- C10orf88 (chromosome 10 open reading frame 88)
- CGNL1 (cingulin like 1)
- YBX2 (Y-box binding protein 2)
- SLC16A1 (solute carrier family 16 member 1)
- ZNF385B (zinc finger protein 385B)
- UPK1A (uroplakin 1A)
- SMC1B (structural maintenance of chromosomes 1B)
- RAB8A (RAB8A, member RAS oncogene family)
- SAP18 (Sin3A associated protein 18)
- ADM (adrenomedullin)
- ZSWIM3 (zinc finger SWIM-type containing 3)
- ACSM6 (acyl-CoA synthetase medium chain family member 6)
- PXYLP1 (2-phosphoxylose phosphatase 1)
- MX2 (MX dynamin like GTPase 2)
- MAGEF1 (MAGE family member F1)
- TMEM219 (transmembrane protein 219)
- BZW1 (basic leucine zipper and W2 domains 1)
- PLEKHH2 (pleckstrin homology, MyTH4 and FERM domain containing H2)
- ING2 (inhibitor of growth family member 2)
- UBAP2 (ubiquitin associated protein 2)
- ELOC (elongin C)
- DAZAP1 (DAZ associated protein 1)
- FAM24B (family with sequence similarity 24 member B)
- RPUSD3 (RNA pseudouridine synthase D3)
- PDSS1 (decaprenyl diphosphate synthase subunit 1)
- PDCD2L (programmed cell death 2 like)
- PSMD8 (proteasome 26S subunit, non-ATPase 8)
- UTP18 (UTP18 small subunit processome component)
- DNMT1 (DNA methyltransferase 1)
- EPHX4 (epoxide hydrolase 4)
- FUT8 (fucosyltransferase 8)
- MARCHF1 (membrane associated ring-CH-type finger 1)
- DOCK1 (dedicator of cytokinesis 1)
- EPHA4 (EPH receptor A4)
- KLK1 (kallikrein 1)
- CREB5 (cAMP responsive element binding protein 5)
- DDI2 (DDI proteasomal shuttling factor 2)
- FRMD4B (FERM domain containing 4B)
- CHMP4B (charged multivesicular body protein 4B)

Gene list: ZNF91
zinc finger protein 91. The ZNF91 gene encodes a zinc finger protein of the KRAB (Kruppel-associated box) subfamily (Bellefroid et al., 1991, 1993 [PubMed 2023909] [PubMed 8467795]).[supplied by OMIM, May 2010] (NCBI Entrez Gene Database, 7644)
